Gene list: Effect Sumo2 Deletion Brain GSE108196 1
Species: Mus musculus
Database: Enrichr library RNAseq Automatic GEO Signatures Mouse
Study: GSE108196
Set type: genes differentially expressed between conditions of a GEO RNA-seq study

Up-regulated or higher (250):
Gvin1, Olfml2b, Csdc2, Syce2, Pcdhgb4, Lgi4, Mn1, Mc4r, IL1F9, Card10, Zfp992, Rpusd3, Riox2, Zfp369, Ttll3, Pcdhb22, Rtl3, Lnp1, Smc4, Sumo3, Stab1, Dsp, Adamts14, Pcdhga10, Ltbp2,
Rassf3, Col4a1, Mast3, Nfyc, Slit3, Ptprk, Aopep, Ska2, Slc25a23, Disp3, Pth1r, Rimbp3, GM10040, Prmt2ip, Apaf1, Gm28036, Crtac1, Pcdha3, Morc1, Vwa1, Adam15, Prph, Rasal1, Chrna1, Ghsr,
Apoe, Rspo3, Fgf16, Fyb2, Pcdhb6, Rab3gap1, Acat3, Stat6, Tacr3, Nt5dc3, Rtl9, Tpmt, H2bc4, Kirrel1, Cntnap5a, Fat2, Lynx1, H1f2, Zfp937, Htr6, Tcfl5, Prdm8, 1700028J19Rik, Pcdhga3, Vwa3b,
Serpina3n, Bmp1, Etnk2, Rxra, Dlg3, Nfatc2, Pcdhb20, Id3, Pagr1a, Sox12, Gba2, Gm5829, Wtip, Isoc1, Wdr31, Pygm, Rdh13, Slc29a1, Capn3, Pcdhga8, Chd3, Syndig1l, Trim71, Lipg, H1f4,
Chpf, Ldhd, Rnase1, Lhfpl1, Zfp976, H3c15, Sipa1, Frmpd1, Ccdc159, Pgm5, Pcdha11, Hr, Simc1, Pcdhb10, Zar1, Ly6e, Zfta, Tdrd12, Lyst, Pcdhga9, Arhgef6, Anks6, Ptprs, Cd274, Tango2,
Pcdhb5, St18, Pcdhb18, Tll2, Dkkl1, Tmem145, Slc38a5, Mtrr, Ca4, Hs3st3a1, Zfp975, Loricrin, Kif24, D430019H16Rik, Klhl32, Gprin1, Zfp821, Spaca6, Cyp4f15, Penk, Oxtr, Col12a1, Nr1d1, Stac2, Sfi1,
Slc6a7, Shfl, Eci2, Cpne9, Arl5c, Adcy6, Ndrg2, Pcdhb11, Pald1, Zfp97, Nup62cl, Robo1, Slit1, Rab13, Fabp3, Il17ra, Tle6, Nkd2, Lrrc32, Tspan17, Gstm1, Slco1a6, Parp12, Adamts9, Lpl,
Serpina3g, Col22a1, Fkbp5, Ppp1r2-ps4, Pcdhga11, Plp2, Nup93, Hmgcs2, Sphkap, Arhgef26, Crip2, Dpf1, Tmem132a, Matk, Tle2, Znf41-ps, Ldaf1, Nbl1, Pcdhb19, Lct, Col5a1, Twist1, Slc5a5, Pcdhb17, Trim17,
Uimc1, Mmp17, Zfp825, Churc1, Umodl1, Gm6030, Plcz1, Il16, Ap4m1, Dpysl4, Ptx3, Alox12b, Fads2, Espn, Pcdh1, Ackr3, Ryr1, Usp3, Cxcl10, Pcdha12, Abcc8, H2ac25, Atf6, Shroom1, Slc4a7,
Ebpl, AU041133, Pcdha1, Fam174b, Pcdhb8, Atp2c2, Kcnh3, Mast1, Arpp21, Atf7ip, Slc38a6, Cars2, Dpyd, Erc1, Pcdha8, Dusp5, Zfp110, Spata21, Pcdhga6, Pcdhga7, Sncb, Cdhr1, Cux2, Kcns1, Wwox

Down-regulated or lower (250):
A930004D18Rik, Adamts4, Adcy2, Aebp2, Agmo, AI593442, Akap5, Amd1, Ankub1, Ano4, Anp32e, Api5, Apln, Apobr, Apold1, Arl15, Arl4d, Arrdc3, Aspa, Atxn7l3b, Bcar1, Bcat1, Bok, Cacng3, Camk4,
Carhsp1, Ccdc190, Cd83, Cdk19, Cdk6, Chrm3, Chst11, Cldn11, Cldn12, Cldn22, Clxn, Cntnap2, Crebrf, Cyp2j12, Dbndd2, Dclre1b, Dcxr, Dgkb, Dmrtb1, Dnah12, Dnali1, Dtnbp1, Duox2, Ebf2, Edil3,
Eeig1, Efhd1, Eif5a2, Emid1, Emilin2, Enc1, Enpp6, Eomes, Epb41l3, Epha4, Erbin, Ermn, Fam216b, Fgfr2, Frmpd2, Fstl4, Gabra1, Gabrb2, Galnt18, Gatm, Gch1, Rgs16, Gfra1, Gjb1, Glod4,
Glp2r, Gm13340, Gm13690, Gm14418, Gm3164, Gm3752, Gm43442, Gng7, Gpld1, Gpr37, Gpr62, Gpsm2, Greb1l, Grem1, Gstm6, Gtse1, H3f3c, Habp4, Hhatl, Hif1a, Hs3st4, Hs6st2, Hsd11b1, Htr5a, Il33,
Iqsec3, Iyd, Jam3, Jpt1, Kbtbd11, Kcnb2, Kcnh2, Kcnip4, Kcnj2, Kcnk13, Kcnq3, Kcns2, Kctd3, Klf7, Klhl4, Lin54, Lpar1, Lratd1, Lrrc74b, Lrrtm2, Maml2, Ebf3, Marchf8, Mif-ps, Mobp,
Mog, Mpzl1, Mtmr2, Mtmr6, Myrf, Ncald, Ndrg1, Nefl, Nefm, Nell1, Neto1, Nkain1, Nkain2, Nme9, Nmral1, Cnp, Nr3c1, Nrxn3, Ntm, Ntn5, Nudt4, Olig1, Olig2, Otud7b, Pak5,
Pam, Pcbd1, Pcdhgc5, Pid1, Pip4k2a, Pirt, Plaat1, Plcb1, Plcl1, Plekhb1, Plekhf1, Plekhg1, Plekhg3, Plin3, Pllp, Plp1, Pls1, Pogk, Polr3e, Ppm1b, Ppp1r16b, Ppp3r1, Mbp, Prr18, Prr5l,
Prrg1, Psat1, Psmc3, Pstpip2, Ptgs1, Ptp4a1, Qki, Qpct, Rab15, Rab31, Rasd2, Rasgrp1, Rcan2, Rcbtb1, Rdh11, Rem2, Rerg, Rgs8, Rhog, Rin2, Rnf13, RP23-389K5.5, Rps6ka2, Rragc, Rtkn2,
Rtl6, S100a1, Septin4, Sgk1, Skida1, Sla2, Slc35a5, Slc44a1, Slc6a9, Slco4c1, Smad3, Smco3, Smim10l1, Sost, Sox8, Spart, Spon1, Spsb1, Srd5a1, Stard10, Stk26, Sumo2, Tamalin, Tedc1, Tgfb2,
Thbs4, Thrsp, Tmcc3, Tmem125, Tmem132c, Tmem178b, Tmem231, Tmem278, Tmod2, Tnfaip6, Tnfaip8l3, Tob1, Trim2, Tspan15, Tspan2, Tspan5, Ttll7, Ttyh2, Ubl3, Ust, Vamp1, Wnt3, Zfhx4, Zfp738, Zmat4
